SRC knockdown 96h PC3
Homo sapiens, Enrichr library L1000 Kinase and GPCR Perturbations

Set type: genes differentially expressed after knockdown, knockout, mutation or overexpression of the named gene
Resource: https://clue.io/

Up-regulated or higher (300):
NEUROD4, BTNL2, TPT1P8, OR7A10, GJB4, HCN4, KCNMB3, IFNA2, RBMXL2, TRPC5, SCRIB, NPHP1, SCIN, GPR45, NEUROG3, SLC19A4P, NBR2, INTS15, IFNA16, KCNE2, LILRA5, MIR622, RFPL1, RPL29, NR6A1,
NOS3, CELF3, BRD7P3, OR11A1, PRDM14, SSUH2, SLC6A2, MAU2, JPH3, ABI3BP, OR1F1, HTR6, TFIP11, PCDH11Y, KEAP1, PACC1, OR2B2, NR5A1, NPFFR1, SMNDC1, ERBB3, CA5A, TTLL5, SPACA1, ZNF770,
CTAGE1, LCOR, HR44, ADAM18, SCNM1, BLCAP, IFNA21, TBX1, MAPK7, ZBTB22, SPRED2, USP22, MTMR10, RNF122, OTOF, SAFB, CYP2U1, RAD21L1, DLGAP2, OPRD1, GH2, GAB1, CARS1, IL17A, ULBP1,
MKRN3, TSBP1, DCLK2, FOXH1, HDAC5, DRD1, HMGXB3, DDR1-DT, NYX, RASGRP2, SP3P, LOC100505960, THPO, SCN8A, TCP10L3, RNF187, PMCHL1, CEACAM21, OR7E19P, ZNF214, IKZF1, KRT37, C5AR2, PRO2964, DVL2,
GPR3, KHDRBS2, TEAD3, TAS2R9, RPL10A, SMG7-AS1, CMKLR2, DLX4, DDX49, SLC6A4, GRM5, ZNF778, GOLGA8G, CBFA2T2, FAM186A, PSG1, MYCNOS, CYP2R1, ZC3H7B, GRN, RPL22, LINC01587, GABARAPL3, RAD52, NSUN7,
RPL12, MED9, TEK, MIIP, SQSTM1, MIER2, KNL1, PDE6C, NPVF, VPS50, TP53AIP1, FOXO4, MYO7B, SH2D3A, RNF2, PCDH1, TEX13A, LILRA1, FUT3, EIF2S2, TPT1, PAPOLG, BTRC, ARID3B, TAS2R7,
SEC14L4, NEUROD2, DUSP21, AARS1, CHRM5, FUT9, RPA4, C3orf36, CAPN10, SUGP1, ASXL1, HIF3A, ZSWIM8, PRKACG, KCNA1, AVPR1A, MAGEB4, H2BC13, RALA, ZFP64, GNAT1, SLC68A1, HNRNPA2B1, MICOS10P1, HBP1,
FLJ11292, SPTLC3, GRIN1, PARP11, MYOG, MYF5, N4BP1, CHRNB3, DOC2B, MAP2K7, COLEC10, PLA2G2F, BTBD7, CNPY4, TAS2R16, ANKRD53, EFNB1, SPTBN5, NCOA3, TACR1, CYP11A1, CHAT, TRMT44, GNPDA1, RNF17,
C13ORF41, OR1D2, TULP2, RPIA, ELK4, PSORS1C1, CACNA1C, LY6G6E, PKD1L1-AS1, PSG3, IBA57, LOC647070, GPR31, TBR1, SMG5, ATP6V1C1, PVT1, KIAA1654, EDA, CRX, TLL2, COX10, PSG11, UBXN1, HESX1,
TNFRSF8, NOSIP, CDK7, ARHGEF15, IL23A, GON4L, RARS2, IGSF9B, GLI2, MROH9, PKDREJ, GJA9, APC2, PABPC1, GNGT1, PKM, MYCT1, IMPG1, RAB9BP1, ELL, RPS2P45, SAGE1, POU3F1, DIAPH2-AS1, ASCL3,
USP49, RBM22, ZNF335, LOC729164, RING1, PDC, TRIM62, GPX5, CYSLTR2, JPH2, SARS1, OTUB1, ZBP1, WDR59, CETN1, PTPRB, MUSK, LINC00474, RCVRN, FTL, POMP, DNAH2, LLPH, KLK13, PCDHGA1,
MYH15, CCT8L2, OR2J2, ZNF384, SART3, TAAR3P, PLSCR2, SYF2, INPP5K, PCDHB1, ROBO3, RPL7, RAP2B, CAMKV, GRIK4, SCN11A, PCDH11X, PRMT2IP, CNNM2, DKFZP434C153, TJAP1, RPS3A, MTRF1L, CEBPG, ZNF154

Down-regulated or lower (299):
H6PD CDCA3 TCTN3 ABO CCDC28B CXCR5 DIAPH1 NCKIPSD NUDT6 SPAG5 DDX51 DARS2 NUP85 CMKLR1 FANCA LMF2 SLC13A2 PHKB SOX1 HNRNPDL L2HGDH DCAF1 NFX1 OPRL1 JPT2
OR5I1 CTRC NUP88 TUB DHPS ZNF484 PRODH2 MT2A BRF1 RIF1 NUP188 ABI2 TUBA8 CLUL1 ZHX3 TUBG1 ANKMY1 LOC100129648 CKAP5 PLK4 GPR135 OR7C2 PLAA CLPS ACSM1
DNASE1 ASPM CENPM SMPD1 HTT DOT1L SACM1L GDNF MAPK4 PARP1 IARS2 ICMT NCBP1 SCTR ANP32CP ASF1B ATP2B3 MAFK SIRT5 ADRB3 CTRB2 GORASP1 GPR50 TMPO SMC4
RPL3 TACR3 PKLR CNOT9 ASMTL-AS1 PCDHA2 KHK DCTN3 CDC25C SLC4A5 HMMR CLN6 KDM4B FOXE3 TUBA3C STUB1 MAP1A MLH1 PYGO1 RAX WDR77 ZIC4 CCHCR1 KLHL22 LBR
RBBP9 ASMT PDE3A NOL6 LIG3 SLC22A17 BUB1 SIVA1 NCAPG GTSE1 CPT2 MRPS16 PIGO CPNE6 FUBP1 GRM1 MOG CASS4 ITGB1 VCP STAT5B CAMKK2 ZNF821 RPE65 KCNC3
TDRKH KIFC1 ACO1 SLC12A3 ATXN7L1 PBOV1 DUS4L DCUN1D4 DPF3 TRPC3 PLA2G12A NKX6-1 ICOSLG GTF3A SLC5A12 HLA-DOA KIF15 UFL1 XYLB SCNN1G PSPN CCDC82 BCKDHB CCDC86 TSR3
ENOPH1 SLC16A8 EEF1G TADA2A NFATC4 MTR MPIG6B ZFY RANBP1 CCDC70 RRP1B GJC2 EIF5 AGFG1 LOC100129250 DTNB H4C13 KMT2D ZZEF1 GPR27 TUBB7P RECQL5 DRICH1 PSMD9 KIAA0586
LIMK1 FOXD2 MRPS7 DTYMK NDUFAF3 INCENP SEC23A POLA2 TOP3A MXD3 MPI PDE11A FAM86C1P CDK3 NCLN ACTR1B ECHS1 OR10C1 STX2 KDM8 MATN1 CDKL5 USP24 SLC5A2 GLE1
FBXW10B KPNA1 KIF20B GTF2A1 SLC2A8 THNSL1 EXO1 BIRC5 EFR3B P3H3 PRKDC TLK1 LLGL1 SLC2A11 TOMM40 PRORP CENPF NDUFS1 MON2 SLC35H1 EWSR1 ZFR2 CENPI TRPC2 ANKRD34C
KIF11 NCR1 AURKA CDC73 COQ6 RRP8 TEX261 HJURP YY2 CADM4 FN3K TULP1 ANXA7 TBX5 TRMU GDF9 PDCD5 CDCA8 HRH3 H3-4 B3GAT3 KRT35 AKT2 HAP1 ID2B
KLK15 MIA2 NUP205 MMP16 TREH TUBGCP5 FH PDK3 ENO1 UBE2C OPA3 PDIA2 CD63 PDE6B GHSR MGAT3 ANKS1B TMEM120B RO60 GRHPR SLC19A1 DLGAP5 ERCC6L PPM1G ZNF835
MKI67 KCNA2 ZNF839 CHAF1B JAK3 OR2H1 COQ3 NCAPH TMCO1 H1-6 H2BC11 TIMM9 PCNX2 CNTN5 TMLHE CFAP74 MTMR1 ESPL1 APEX1 CCNA2 RHO C1QL1 RXRB KLHDC2
